# CPC007 MCF7 6H-k784-3131-10.0

Organism: Homo sapiens
Source: Enrichr library LINCS L1000 Chem Pert
Set type: genes differentially expressed after treatment with a drug or compound
Resource: https://clue.io/

Up-regulated or higher (23):
ADH5, BBIP1, BNC2, CCL25, CTRB2, DBH, DICER1, DKFZP434A062, DR1, HNF4G, HNRNPA3, HSP90B1, HSPH1, IFNGR1, IGHM, LAMB3, LOXL1, MELK, PPAN, PPP2R5D, PTK2B, SH3BP5, ZNF586

Down-regulated or lower (20):
- ADAMTS7 (ADAM metallopeptidase with thrombospondin type 1 motif 7)
- ATP6V0C (ATPase H+ transporting V0 subunit c)
- CACNB1 (calcium voltage-gated channel auxiliary subunit beta 1)
- CALM1 (calmodulin 1)
- CASP6 (caspase 6)
- CYP39A1 (cytochrome P450 family 39 subfamily A member 1)
- DNAJB1 (DnaJ heat shock protein family (Hsp40) member B1)
- FBXO11 (F-box protein 11)
- GNAI3 (G protein subunit alpha i3)
- GPAA1 (glycosylphosphatidylinositol anchor attachment 1)
- H2BC8 (H2B clustered histone 8)
- IFNA2 (interferon alpha 2)
- LSM14A (LSM14A mRNA processing body assembly factor)
- NRF1 (nuclear respiratory factor 1)
- OXA1L (OXA1L mitochondrial inner membrane insertase)
- PPIL2 (peptidylprolyl isomerase like 2)
- PTPRF (protein tyrosine phosphatase receptor type F)
- RETREG2 (reticulophagy regulator family member 2)
- SPAG7 (sperm associated antigen 7)
- ZNF451 (zinc finger protein 451)
